Organism: Homo sapiens
Source: Harmonizome dataset LINCS L1000 CMAP Signatures of Differentially Expressed Genes for Small Molecules
Set type: small molecule perturbation
Association: gene-small molecule associations by differential expression of gene following small molecule perturbation
Measurement: gene expression by L1000 assay

Increased expression (89):
ALDH1A3, DDB2, SPATA20, ZMAT3, H2BC21, ACTA2, BTG2, SPINT1, TP53TG1, CCNG1, ATP6V1D, KRT7, PLK2, DUSP4, RPS27L, VAMP8, EPHA2, MINDY1, SNAI2, TP53I3, TXNIP, CYB5R1, BASP1, TSC22D3, FABP4,
PLAU, TPM2, COL18A1, 1060P11.3, GLS, SMAD3, PIK3C2B, LOXL1, KYNU, SAT1, UCP2, H2AC6, DDIT4, PLAT, ADGRE5, RAMP1, IRS1, LRP10, KRT19, KRT18, MIR22HG, SESN1, LXN, GADD45A, ERBB2,
CYFIP2, SLC1A1, GSTM3, MVP, PHLDA3, GRN, TIGAR, PDGFA, GPR87, GSN, TNFRSF10B, YPEL5, AREG, FAS, TBX3, TFAP2B, FOSL1, ABAT, COL4A5, BAX, RFX5, SIK1, KDM5B, AMIGO2, FOSL2,
IER5, PDCD4, CDKN1A, ANXA4, ITGA3, PIK3R3, MDM2, SST, CCND2, TOB1, FDXR, TRIM22, OBSL1, PLXNB2

Decreased expression (199):
HADH, PSRC1, LPL, TRMT5, GINS1, RMI1, PSIP1, DEPDC1, PLK4, DTL, TROAP, MT1E, EFEMP1, KIF4A, CDCA8, TK1, RFC5, IL17RB, KIF23, CDC20, TMPO, PLK1, MCM10, CSRP2, SPDL1,
EXO1, BRCA1, NDC80, MIS18A, BLM, CDC45, KIF18A, MCAM, CCNE2, DHFR, PIMREG, CCNF, MCM6, PBK, MAD2L1, RAD51AP1, ENPP2, DEK, MCM5, CENPF, H2AX, NASP, PHGDH, UBE2S, CDK1,
KIF18B, PKMYT1, IMPA2, TIPIN, STIL, FABP5, BARD1, CDC25A, UBE2C, HMMR, RAD51, MCM4, HELLS, NUP107, FANCG, CSE1L, OIP5, PARPBP, RAD54B, DNAJC9, H2AZ1, CDKN3, RRM1, HACD3, SHCBP1,
VRK1, ATAD2, NUSAP1, AURKA, RFC4, DLGAP5, GINS3, TRIP13, H4C3, PRIM1, POLA1, RACGAP1, KPNA2, MCM7, TPX2, PRC1, NCAPG, KIF14, CIT, BIRC5, CEP55, MYBL2, SKP2, RANBP1, DUT,
RRM2, LBR, CHAF1B, CCNB1, PARP2, ANP32E, HMGB2, KIF11, CCNA2, AURKB, RAD1, TMEM97, RAD21, CHEK2, HJURP, APOBEC3B, MCM3, CDCA4, SPAG5, GTSE1, TACC3, FEN1, NSD2, TUBB, RFC2,
CDC6, MT1F, SMC2, KIFC1, UNG, LMNB1, MCM2, MELK, NEIL3, NMU, PCOLCE2, NCAPH, TIMELESS, ESPL1, TTK, MKI67, POLE2, RNASEH2A, ZWILCH, FOXM1, GGH, GINS2, FIRRM, CDT1, ASPM,
POLA2, E2F8, NCAPG2, NEMP1, SLC7A11, POLQ, STMN1, ECT2, NEK2, EXOSC9, CENPM, BORA, CDCA3, TOP2A, DBF4, KIF15, PTTG1, KIF20A, KIF2C, ASF1B, PSAT1, SMC4, BUB1, SPC25, DNA2,
ZWINT, USP1, CENPA, SEPHS1, HMGB1, ANP32B, GMNN, SRSF3, HSP90AA1, ENO1, RAD54L, FBXO5, CENPN, SKA1, CENPS, CENPU, RFC3, PCLAF, CCNB2, CDC7, FANCI, CKS1B, GATM, DSCC1

Gene set: BRD-K34014345_-666_MCF7_24.0_h_10.0_um
